Genes Up-Regulated In Inferior Olive Of 5 Week Old ATXN1[82Q] Vs WT GSE122099
Mus musculus, Enrichr library HDSigDB Mouse 2021

Study: GSE122099
Set type: gene signatures collected for Huntington's disease research
Resource: https://www.hdinhd.org/

Genes (62):
- A2m (alpha-2-macroglobulin)
- Aebp1 (AE binding protein 1)
- Aldh1a2 (aldehyde dehydrogenase family 1, subfamily A2)
- Baiap2l1 (BAI1-associated protein 2-like 1)
- Bgn (biglycan)
- Bicc1 (BicC family RNA binding protein 1)
- Bmp6 (bone morphogenetic protein 6)
- Ccn2 (cellular communication network factor 2)
- Col1a2 (collagen, type I, alpha 2)
- Col3a1 (collagen, type III, alpha 1)
- Col6a2 (collagen, type VI, alpha 2)
- Cp (ceruloplasmin)
- Ctsc (cathepsin C)
- Dcn (decorin)
- Dsp (desmoplakin)
- Eln (elastin)
- Ezr (ezrin)
- Fbln1 (fibulin 1)
- Fbn1 (fibrillin 1)
- Flnc (filamin C, gamma)
- Fmod (fibromodulin)
- Fxyd1 (FXYD domain-containing ion transport regulator 1)
- Fzd7 (frizzled class receptor 7)
- Gfap (glial fibrillary acidic protein)
- Gjb2 (gap junction protein, beta 2)
- Hspg2 (perlecan (heparan sulfate proteoglycan 2))
- Ifitm2 (interferon induced transmembrane protein 2)
- Igf1 (insulin-like growth factor 1)
- Islr (immunoglobulin superfamily containing leucine-rich repeat)
- Jund (jun D proto-oncogene, AP-1 transcription factor subunit)
- Krt18 (keratin 18)
- Lamb1 (laminin B1)
- Lox (lysyl oxidase)
- Lum (lumican)
- Mdfic (MyoD family inhibitor domain containing)
- Mfap4 (microfibrillar-associated protein 4)
- Moxd1 (monooxygenase, DBH-like 1)
- Mrgprf (MAS-related GPR, member F)
- Myo7a (myosin VIIA)
- Myof (myoferlin)
- Nbl1 (NBL1, DAN family BMP antagonist)
- Nid1 (nidogen 1)
- Nid2 (nidogen 2)
- Pcolce (procollagen C-endopeptidase enhancer protein)
- Perp (PERP, TP53 apoptosis effector)
- Pi16 (peptidase inhibitor 16)
- Plxnb2 (plexin B2)
- Prelp (proline arginine-rich end leucine-rich repeat)
- Prx (periaxin)
- Sema3b (sema domain, immunoglobulin domain (Ig), short basic domain, secreted, (semaphorin) 3B)
- Serping1 (serine (or cysteine) peptidase inhibitor, clade G, member 1)
- Sgms2 (sphingomyelin synthase 2)
- Slc16a2 (solute carrier family 16 (monocarboxylic acid transporters), member 2)
- Slc24a5 (solute carrier family 24, member 5)
- Slc4a10 (solute carrier family 4, sodium bicarbonate cotransporter-like, member 10)
- Stra6 (stimulated by retinoic acid gene 6)
- Syne2 (spectrin repeat containing, nuclear envelope 2)
- Tgfb2 (transforming growth factor, beta 2)
- Tmem237 (transmembrane protein 237)
- Trpv4 (transient receptor potential cation channel, subfamily V, member 4)
- Vim (vimentin)
- Vwf (Von Willebrand factor)
